Organism: Homo sapiens
Source: Enrichr library HDSigDB Human 2021
Set type: gene signatures collected for Huntington's disease research
Resource: https://www.hdinhd.org/

Genes (13):
SNX14 EIF3A GNAS CASP8AP2 MAP1B RPS15 RPS19 ANKRD12 ARGLU1 MMP16 YBX1 PLXNA2 PLP1

Gene set: Genes Up-Regulated In Spinal Cord Vs Brain Derived OPCs (scRNA-seq) PMID30078729
Study: PMID:30078729
